Gene list: Adrb1 mutation, AC5 adenylyl cyclase mouse GSE11887 sample 1269
Species: Mus musculus
Database: Enrichr library Gene Perturbations from GEO
Study: GSE11887
Set type: genes differentially expressed after knockdown, knockout, mutation or overexpression of the named gene
Resource: http://www.ncbi.nlm.nih.gov/geo/

Up-regulated or higher (330):
Spcs2, Manf, Gphr, Glul, Lgalsl, Gm8096, AU018552, Aldh1l2, Lrrc8a, 2610027H17Rik, AU024605, BC002189, Amph, Rsad2, D4Ertd617e, D2Ertd93e, Sox18, MGC7817, Gas2l3, 6030442H21Rik, Psat1, 4930595D18Rik, C130057M05Rik, 8030494B02RIK, Irf2,
Mup5, Adam6b, 2610319H10Rik, D2Ertd612e, A030005L19Rik, B230213L16Rik, D4Ertd58e, 1810010H24Rik, Tmem33, Tmem248, Gbp6, 2610202C22Rik, Tspyl5, Lancl3, Scgb1a1, Jdp2, 7030407E18Rik, Hsph1, Lmo3, Fam107a, C130015C19, Cblb, Xaf1, Gm19816, Popdc3,
Mal, 2900046L07Rik, Rasgef1b, Gdf15, 9330112F22Rik, Myrip, Slitrk3, Rbmxl2, Tmem116, BC023105, Fam229b, AI120166, 9230112E08Rik, LOC100504898, Trib3, Comtd1, Gm9725, A130001G05Rik, AA407107, C76555, Sord, Abcc4, Hjv, Klk1b3, Gm4432,
Cdsn, Mars2, Gpr162, Pmm1, Fgf21, A130064L14RIK, Myh7, GM19420, Lcn2, Dcaf12l1, 4930419G24Rik, Mtss2, Rap1gapos, Shisa3, D930050J11, 5730407M17Rik, Tmed10, Gm19313, 5330406M23Rik, Tpm2, Phgdh, Tfdp2, 9430024F10Rik, Epop, C79242,
Zfp9, A130088B03Rik, P4ha1, Thbs1, 9130004J05Rik, Phf11d, Stbd1, 2610030P05Rik, Slc7a5, 5930430O07Rik, Bex1, Gm2590, D14Ertd725e, 9530029O12Rik, C130051F05Rik, AU019559, Pcsk1, 6720477C19Rik, AA415038, Sars1, Zfp697, 5930436O19Rik, D10Ertd638e, Dse, LOC75771,
AW555355, Fnip2, 5930422O12Rik, Xpot, Mthfd2, Gm6756, Gast, Fli1, Gpt2, Usp18, A630023P12Rik, Asns, Irgm1, Cma2, AU015263, Ficd, 2210402A03Rik, Sdf2l1, Zeb1os1, Cd24a, Cdv3, AA407881, Gm3916, BB166591, Igtp,
Cacng1, 2500004C02Rik, Atf5, Plcd1, Cars1, St3gal5, Iars1, Lfng, Map3k6, D430033H22Rik, H2-T22, Lrrc59, LOC552908, 5830411K21RIK, Hikeshi, Rmst, Ifit2, Irf7, 4933411D12Rik, Kcna5, Ube2l6, Pycr1, D5Ertd422e, 5830400J07Rik, Chac1,
C80068, 4930458K08Rik, Tent5b, Ywhaz, Fas, Heg1, Angptl3, S100a8, B930093H17Rik, Gm16489, 4933424C08Rik, 4930578M01Rik, Stip1, Hbb-b2, Timp4, Sec11c, Abhd3, 9030425P06Rik, Vgll2, Irgm2, A130012E19Rik, Tmed3, Ifi27l2a, Slc3a2, Mt2,
Ifit1, GM19270, Dnajb9, LOC548102, Cyp2b10, Arhgap44, 4930555G07Rik, 2610028L16Rik, Irs1, 9530086O07Rik, Ifi44, Cdh4, Pde4d, Tubb2b, Mn1, Hecw2, Dnajc25, LOC100504841, Rgcc, Zfp536, D430030G11Rik, Gclm, Mertk, 6430537K16Rik, Cyb5r1,
Amy1, 9130221L21Rik, Ppargc1a, 4833441D16Rik, D10Ertd709e, Mars1, Tecrl, Nars1, Adipoq, Siah1b, Brca2, C430003N24Rik, Pcdh17, AI465300, Cnfn, Zbtb16, Gm19784, Rgs7bp, Pde3b, Yars1, Uchl1, Krt18, Cdkn1a, Stk33, 2010204K13Rik,
Ifit3, Pparg, Slc10a6, Abca12, 2310035P21Rik, Furin, Klf10, Nppb, Rpl36al, Irak2, Aldh18a1, BC046401, Ppbp, LOC102639841, Zfp180, Cenpq, Irf2bp2, Rin3, Sec61g, 3110005L21Rik, Slc16a7, H3c4, Tmem37, Alas2, Rnase2a,
Apol9b, B430007K19RIK, Cobll1, 9230110I02Rik, Btg1, N4bp2l1, Otud1, Pgam1, Speer3, AU015696, Angptl6, 2310067E19Rik, Lnx1, D130051D11Rik, Enah, Eprs1, Srr, Wfs1, Dlx6os2, Myc, Meig1, Plcxd2, D19Ertd409e, Selenos, Dusp26,
C80012, Dep1, Xlr4b, AA409368, Rgs2, GM19773, LOC100503214, Fkbp5, Tent5c, Prox1os, 6030422H21Rik, 5830427D02RIK, 2310016G11Rik, B430316J06Rik, Slc17a7, Eprn, Ccnd2, E030024N20Rik, Oasl1, Calr, Eppin, 9430014F16Rik, Mcf2l, Gars1, Gm5785,
Creld2, D530037H12Rik, D2Ertd112e, Crygd, Isg15

Down-regulated or lower (270):
Sirt3 Isca2 LOC100502705 Npm3-ps1 Abhd1 Asb10 Vegfc Gnb3 Fus Rit1 2610306M01Rik Tfrc Etfrf1 Loxl2 Tef Plekha6 4933415E08Rik Gtpbp10 A430081F14RIK 4833417J20Rik Echdc3 Gatd3a Hamp Egr1 Snord47
Plcd3 Fv1 Apold1 Dlg3 Ube2s Ice1 Cyp26b1 Tcta Upf3b Doc2g Med20 Trub2 Icam1 Lmcd1 GM19346 Hmgcs2 Nppa Smyd2 Adamts1 Adamts7 Ppm1j Kyat3 Zfand4 Cldn5 Kcnv2
Phlda1 Gm5463 Prpf19 Dynll2 Rev1 Nudt14 Phyh Lrp5 Gmnn Smim3 Smoc2 Acad12 Negr1 Snhg1 Casp12 4930588G17Rik Acat1 Carns1 Pdha1 Tnxb Igfbp6 Acad9 Eml2 P3h4 LOC553090
Hnrnpa2b1 Gm3373 Upk3b Trap1 Srebf1 Ldhd Spdyaos Atp6v0a4 Alas1 Ephx2 Usp54 Klra3 Dhrs4 Cebpzos Dnajc28 Angpt1 Lgals4 Psap Flot1 Dctn6 Atf3 Xpo6 Lrp11 Kbtbd3 5033430I15Rik
Nudt13 Hsd17b8 Cryz Fbxo9 Ccdc146 B3galt2 Sybu Hcn1 Nelfcd Srpx2 Fos Serpinb6b Frem2 Tec Smim5 Hs3st1 Trim68 Kctd12b Htra2 AI507597 Sirt7 Slc25a40 4931429P17Rik Acot1 Foxred1
Cyth4 Rraga Tubgcp6 Gm15972 Myom2 Stk25 Oaf Ptger4 Chkb 2810013P06Rik 2900057H02Rik H4c8 Ier2 Arl2bp Iigp1 Actg1 Ptcd1 Sertad1 Rrad Tmem14a Dnajc7 Bcl6b Spr Glyr1 Ppp1r15a
Wnk4 Nrep Pmpca Scara3 Gimap8 Zfp326 Gpr22 Btg2 Cd83 Asb5 Pex7 Echdc2 Plekho2 9330159M07Rik A230072C01Rik Plscr3 Anapc16 Pold4 Klf2 Il18r1 Jph2 Hnrnpdl Dancr Kcnj14 Cep43
Msrb2 Smco4 Egflam Pilra Bckdha Zfp1006 Plin5 Apbb3 Acads Itfg2 Nap1l5 Nudt16l1 BC062258 Clk1 Spryd3 Nexn LOC100504128 Mirlet7d Tmod4 Myl7 2310058N22Rik Gm19277 Rcor2 Arhgap9 Zbtb12
Slc25a34 Pgap4 Ppil1 1600020E01Rik Filip1l 2010320M18Rik Ccdc71 2810416G20Rik Gypc Gpsm1 Wdr35 Pah Hnrnph1 C030046G05 Immt Fah Rcc1l Triap1 Bcat2 Coq8a Plscr2 Coq2 Impa2 Acad8 Etfbkmt
Hsd3b7 E4f1 Hadh Slc4a2 E230013L22Rik Spg7 Gm16793 Pccb Ccnl2 Tph1 Egfl7 Aqp7 Ankrd23 Fbp2 Fap Clec7a Ehbp1 Orc5 Zc3h7b Ivd Pank4 Trim39 Prkab2 Slc39a2 Inppl1
Irx3 A530016L24Rik Rab24 Arc Rabep2 Gm2897 Neb Jun Rnf14 Cracr2b Decr1 Aldh4a1 Dtymk Ntn3 Luc7l3 Ntsr2 Dmac2l Selenbp1 Rom1 Junb
